# N-Nitrosodiethylamine-34 mg/kg in Saline-Rat-Bone marrow-3d

Organism: Rattus norvegicus
Source: Enrichr library DrugMatrix
Set type: genes differentially expressed in rat or human cells and tissues after a compound
Resource: https://ntp.niehs.nih.gov/drugmatrix/

Up-regulated or higher (313):
Abcb10, Acaa2, Adora3, Adra1b, Afg3l2, Ahcy, Alad, Alas2, Alkbh3, Ankib1, Ankmy2, Ankrd10, Ankrd13c, Anp32e, Anxa1, Ap1s2, Ap2m1, Arhgef3, Asxl1, Atp2b1, Atp5mc3, B3GNT1, Banf1, Baz1a, Bri3,
Btbd1, Bzw2, C1qa, C1qbp, C1qc, Calm3, Capn15, Cavin2, Cbln2, Ccdc136, Ccl6, Ccni, Cd37, Cda, Cdc27, Cdk1, Cdk11bl1, Cdk19, Cdkn2c, Cfl1, Cggbp1, Chd4, Chmp5, Chst12, Cib1,
Clns1a, Clp1, Cnot10, Cnpy3, Coa5, Copa, Cops4, Cs, Csde1, Ctbp1, Ctdsp1, Ctla2a, Ctsf, Cxcl12, Cxxc5, Dapk1, Ddx42, Ddx54, Dhrs11, Dnajc9, Dnpep, Dot1l, Dram2, Dusp7, Dync1li2,
Emc10, Ermp1, Etnk1, Exosc5, F5, Faap24, Fam174a, Fcgrt, Fcna, Fermt3, Fgl2, Fhl1, Flna, Gabpb1, Gata1, Gda, Glce, Glod5, Gp5, Gstp1, Gypc, Haus4, Haus7, Hcfc1r1, Hdac1,
HIAT1, Hk1, Hmga2, Hmgb2, Hmgn3, Hmox1, Hnrnpm, Hprt1, Hrg, Igfbp5, Immt, Inhbe, Inpp5a, Irf9, Kcna2, Kgd4, Kifap3, Klf7, Pnp, Kmt5a, Lage3, Lamp1, Larp4b, Ldha, Ldhal1,
LOC286991, Lsm5, Lyl1, Lypla2, Maf, Maf1, Ebf3, Marchf6, Marcks, Mdc1, Med1, Med25, Mfn2, Mgat3, Mgst1, Minpp1, Mknk1, Mkrn1, Mmp2, Mrfap1, Mrps5, Msl1, Msl2, Msrb1, Mta2,
Mtarc2, Mvk, Myadm, Mybl2, Myh9, Myo9b, Nap1l4, Ncapd2, Ncoa1, Nedd4, Nek9, Nfe2l2, Nipsnap3a, Nlgn2, Notch2, Nploc4, Nptxr, Npy, Nup155, Nup93, Ogfrl1, Orai1, Oser1, Pabir1, Pacc1,
Pan3, Papss1, Pcbp1, Pdlim1, Pecr, Pgam1, Phb2, Pip5k1b, Pld2, Pola2, Polr2f, Pop7, Popdc1, Popdc2, Ppp1cb, Ppp1r9b, Ppp4r1, Ppp4r3a, Prc1, Prkar2a, Prkra, Prps1, Prr14l, Psmd2, Ptdss1,
Ptpa, Ptpn11, Ptprj, Pygo2, Rab11a, Rac1, Racgap1, Rasa3, Rassf4, Rbis, Rbpms2, Rere, Rfx1, RGD1561181, RGD1564906, Rgs12, Rhog, Rmnd5a, Rnasel, Rnf10, Rnf19a, Rnf5, Rpl12, Rpl23, Rpl6,
Rpp30, Rps11, Rps15, Rps19, Rps20, Rps6, Runx1, Scn4a, Sdcbp, Sec11a, Sec31a, Selenbp1, Selenof, Selenop, Selp, Septin1, Septin5, Serbp1, Serf2, Sf3b2, Sf3b3, Sh3bgrl3, Skap2, Slc40a1, Slco2b1,
Snrnp27, Snx3, Snx5, Sparcl1, Sptbn1, Stard7, Stk10, Stmn1, Strip1, Stt3b, Sugp2, Tacr1, Tada1, Tagln2, Tcp1, Timm13, Tk1, Tln1, Tmem147, Tmem14c, Tmpo, Tns1, Tollip, Tomm22, Tor1aip1,
Tpm2, Tpm4, Tpp1, Trappc13, Trim27, Triobp, Tsc22d4, Tspan3, Tuba1b, Tubb4b, Tubb5, Txn1, Tyrobp, Uba2, Ube2j2, Ubl3, Ubr4, Ucp2, Uhrf2, Usp5, Vcam1, Vdac2, Vdac3, Vps51, Vwf,
Wbp2, Wdr1, Wdr13, Wdr83os, Ypel4, Ywhah, Zfand6, Zfc3h1, Zfhx4, Zfp469, Zfp644, Zfx, Zranb2

Down-regulated or lower (287):
Arpc1b Ndufb7 Rbm8a Fth1 Rps7-ps20 Col1a1 Col10a1 Ubr7 Fech Rpl29 Gss Rpl35a Furin Nfe2 Srsf5 Pts Llph-ps1 Dek Adora1 Psenen Ran Srsf3 Kdelr2 Lrg1 Atp5mc1
Swi5 Mthfd2 Mcpt1 Plbd1 Ier2 Lyz2 Lig4 Ypel3 Cox7a2l Cycs Pnrc2 Tmed9 Cenpt Cdc42 H2az2 Slc7a9 Ptpn18 Cdc45 Rcn3 Nob1 Prdx1 Cdc25b Eif3g Rps10 Mki67
Ccnl1 Dnmt1 Anapc11 Prg2 Cmpk2 Rbm39 Smco4 Hopx S100a4 Cd74 Ciao2a Kdelr1 Kifc1 Kel Alox15 Khk Bloc1s2 Gch1 Nsa2 Arrb2 Ptpn6 Mag Hipk1 Dusp2 Rpl21
Jchain Sparc Cox7b Rgr LOC685548 Trak2 Sdhb Psme4 Slc7a7 Hemgn Psmb3 Eif3h Mmp9 Rps5 Brk1 Rmdn3 Nop10 Nme2 Tgoln2 Rrp1 Col9a2 Rsad2 Selenoh Manf Puf60
Septin9 Mmp14 Ndufb8 Hmgb1 Rps3a Ibsp Raly Amfr Zup1 Use1 Hal Erp29 Eif5 Ca2 Prf1 Slc4a1 Psmd6 Mif Ddx39a Gripap1 Pglyrp1 Smad5 Mrpl9 Col6a3 Tfrc
Nop53 Pcolce Psma2 Ggh Gmfg Vsir Tpt1 Ctse Ube2r2 Ifit1 Zfp36l1 Tbca Bach1 Bpgm Acp5 Hmbs Tmcc2 Acyp1 Ints13 Urod Atp5pb Spp1 Lsp1 Dhrs1 Slc6a18
Ikzf5 Npm1 Sert1 Atg101 Hnrnpf Fam120a Tor1b Ncoa3 Lgals1 C5ar1 Clk4 Tmem50a Xpo7 Cr1l Arhgdib Cd36 Gpnmb Trir Psme2 Cnn2 Tcp11l2 Abtb1 Tmbim6 Ezr Gusb
Prdx4 Limd2 Axin1 Etfb Atp5mf Hspa5 Rpsa Ewsr1 Sap18 Rrm1 Cyb561a3 Tprg1l Zc3h15-ps3 Calm2 Rpl13a Arl4a Rnaset2 Pcyt1a Diaph1 Ctsz Lcp1 Map2k5 Coxfa4l3 Eif4a1 Eif2s1
Plcl2 Prr14 Nxt1 Hp Ak2 Capg Gabarap Atp5f1c Clta Stk38 Septin2 Ndufa3 Dusp11 Ybx1 Top1 Lcn2 Orm1 Atp5f1a Isca1 Syvn1 Gclm Urah Srgn Hypk Git2
Prelid1 LOC100912041 Ip6k1 Emc6 Ybx3 Rpl32 LOC120102456 Mrps24 Mat2b Uqcrh Rab27a Prdx2 Laptm5 Luc7l2 Tnc Rps17 RGD1565157 Eif2s2 Cotl1 Gspt1 Bnip3l Pgap6 Taldo1 Akap17a Ostf1
Nudt4 Ccdc59 Tspan8 Slpi Nme1 Prr13 Sub1 Eef1b2 Rpl39 Dkc1 Dstn Gadd45a Memo1 Creg1 Gtpbp2 Atp1b3 Nsun2 Cma1 Tacc3 Prph Arf5 Mpp1 Rps8 Lamtor2 Gpc1
Eef1g Ppp1ca Dohh Canx Rpl10a Sdf2l1 Wdr45 Cdca4 Ifrd1 Ssb Zfp638 Psmb4
